BRD-A19500257_geldanamycin_HME1_24_h_10_um
Homo sapiens, Harmonizome dataset LINCS L1000 CMAP Signatures of Differentially Expressed Genes for Small Molecules

Set type: small molecule perturbation
Association: gene-small molecule associations by differential expression of gene following small molecule perturbation
Measurement: gene expression by L1000 assay

Increased expression (177):
1060P11.3, ABCC1, ABHD4, ACKR3, ACTG2, ADAMTS5, ADCY9, AKR1B10, AKR1C1, AKR1C2, AKR1C3, ALDH3A2, ANKRD36B, AOPEP, ARID5B, ATP9A, BAG2, BPTF, BTN3A1, C1R, C1S, CADM1, CALCOCO1, CALHM2, CBLB,
CCN5, CD58, CDK19, CFB, CFTR, CITED2, CLEC3B, CLN3, CLU, COL21A1, CREG1, CRELD2, CRYAB, CTBP2, CTSA, CXCL13, CYP51A1, DAPK1, DDX17, DEFB1, DENND2B, DNAJA1, DNAJB1, DNAJB2, DSTN,
ECHDC2, EPHX1, FADS1, FAM117A, FAM13B, FAXDC2, FBLN1, FNBP1, FOXO4, FTH1, FXR1, GAB2, GABARAPL1, GBP2, GLUL, GNS, GPC1, GPNMB, GPR88, HLA-DQA1, HMGCR, HMGCS1, HMOX1, HOXA5, HSD17B11,
HSPA1A, HSPA4L, HSPA6, HSPA8, HSPB1, HSPB8, HSPH1, ICAM2, IDS, IGKV1-5, IL2RB, ITGAV, KLHL24, KRT13, KRT16, KRT6A, LAMP2, MAN1A1, MAN2A2, MATN2, ME1, MEIS1, MEIS2, MINK1, MSMO1,
MYL9, N4BP2L1, NEU1, NFAT5, NUDT9, NUPR1, OGT, OSR2, PAPSS2, PBXIP1, PCBD1, PERP, PHF1, PIK3C2A, PIK3R3, PIR, PKIG, PLBD1, PLEKHA5, PLK2, PLPP3, PLXNB2, PRUNE2, PSAP, QPRT,
RABGAP1L, RARRES1, RASGRP1, RB1CC1, RCN1, RETREG2, RHCG, RTN3, S100A4, SDCBP, SELENOP, SERINC3, SERINC5, SERPINB13, SERPINB3, SERPINB4, SERPINH1, SFN, SH3BGRL, SIDT2, SLC5A3, SLC7A7, SNCAIP, SPON2, SPR,
SQLE, SQSTM1, ST13, STK38, SULT1A1, TAGLN, TBC1D8, TLE4, TMEM35A, TNFSF10, TOX, TPP1, TPST2, TTC28, TUBA1A, TXNRD1, UCP2, UGDH, VAV3, VNN1, VPS28, WDTC1, XIST, YPEL5, ZMIZ1,
ZNF91, ZSCAN31

Decreased expression (153):
ABCE1, AKAP12, ALDH1A3, ANGPTL4, AREG, ASPH, BHLHE41, BNIP3, C1QBP, CAD, CBFB, CCND1, CCND3, CD36, CDCA4, CEP15, CKS1B, COL10A1, COL11A1, CXCL8, CYTL1, DCLK1, DKC1, DKK1, DLC1,
DTL, DUSP4, DUSP5, DUSP6, DUT, EIF4EBP1, ELK3, EMP1, ENO1, EPHA2, EREG, ETV1, ETV5, EXOSC2, F3, FABP5, FAM216A, FEN1, FHL1, FOSL1, FRZB, FTSJ1, GART, GINS2, GNAS,
GRB7, GRIA2, GTPBP4, HBEGF, HES1, HMGA1, HMGA2, HMGN1, ID1, IER3, IFRD2, IGFBP2, IL1B, IL1RAP, INHBA, INPP4B, ITGB5, KLF9, LIG1, LOXL2, LTF, MAP4K4, MCM2, MCM3, MCM4,
MELK, MICAL2, MMP9, MRPL15, MT1E, MT1F, MT1G, MT1H, MT1HL1, MT1X, MTHFD1, MYC, NME1, NOLC1, NOP16, NRN1, NT5E, PAICS, PCSK1, PDE4B, PDSS1, PFKFB3, PFKP, PHLDA1, PLAT,
PLAU, PLAUR, PNP, POSTN, PRIM1, PRKCH, PRKD3, PRMT1, PRSS2, PTGS2, PTPN12, PUS7, PXMP2, RANBP1, RFC2, RFTN1, RNF128, RPA3, RRS1, RTN1, RUVBL1, SERPINE1, SH2B3, SLBP, SLC16A3,
SLC20A1, SLIRP, SNAI2, SPARC, SPRY2, SPRY4, SRI, SRM, SRPX, STC1, STX1A, TACC3, TAGLN2, TFAP2B, TFF1, TFPI2, TGFBR2, TIPARP, TM4SF1, TNC, TNFAIP6, TNFRSF12A, TRAPPC4, TRIP13, UBR7,
VCAN, ZBTB16, ZWINT
